haloprogin
Homo sapiens, Harmonizome dataset LINCS L1000 CMAP Chemical Perturbation Consensus Signatures

Set type: small molecule perturbation
Association: gene-small molecule associations by differential expression of gene following small molecule perturbation
Measurement: gene expression by L1000 assay

Increased expression (7):
HMOX1, NFKBIA, ATF3, SLC3A2, ST3GAL1, TRIP11, KLF6

Decreased expression (5):
SLC37A4, ZFP30, PIGN, MYT1, CANT1
